Compound: vorinostat
Species: Homo sapiens
Database: DSigDB
Evidence: expression signature from Connectivity Map microarrays

Down in HL60 cells (569):
HK2, LRRC41, ZEB2, E2F3, PARP8, TOR1A, GALNT7, RNF125, NR2F2, PTER, BAG2, SMARCB1, CCR2, FPR1, NR2C2, KIF15, RUNX1-IT1, ADCY7, TMEM223, SIGLEC7, TRAJ17, GPR18, PLK1, SNORA56, ZFR,
KCNAB2, GSE1, ATF1, CBFA2T3, FMNL1, RABEP2, RNASE6, ANAPC13, SPRY2, MED16, APOL6, LMNB1, PTPN6, SRRM2, RBPJ, TGFBR2, GMIP, VRK2, PPRC1, RAB27A, ITGA4, UBTF, HNRNPUL1, ZNF274, RCBTB2,
SNORA70, CYP20A1, TMX4, CALHM2, TRAC, LAIR1, CAD, PTPN7, ATG7, PLAUR, ATF5, TCF25, FCGR1BP, RNH1, MS4A6A, BID, ELOVL1, AKAP1, SASH3, PTAFR, BCL11A, EVI2A, ZMIZ1, XPOT, FBXO41,
CCL4, TMED1, STC2, WEE1, NFIC, KEAP1, IFNGR2, DLG5, SYK, WT1-AS, TUBGCP3, SUV39H1, FUT7, RBM10, MLST8, BCL2, NFYC, YARS1, ZBED1, NCF1C, TFEC, PECAM1, POLR3E, CYTIP, PARP4,
LYST, SPAG7, PTGS1, ZC3HAV1, PHF11, CERS2, STAG2, PCBP1, SINHCAF, CLEC11A, VGLL4, SETD1B, ARHGEF40, MEIS2, IPCEF1, HCFC1, ZNF787, PATZ1, SLC38A1, FADD, NUP50, SMG9, PRNP, PSTPIP1, ELK3,
MED12, APOBR, UBL4A, MNDA, METTL1, GABPB1, RASSF2, NUDT3, ERBIN, VPS52, PIGB, USP34, SREK1, FCGR1A, ADGRE5, NDUFA6, BDH1, HLX, PMF1, GTF2I, SRSF1, ZFP64, TOE1, DDX60, SLC43A1,
SEPHS1, ZNF195, PLAU, PLEKHA2, SRSF8, ARAF, CCL3L1, PIK3CD, OGFRL1, NIBAN1, FUT4, HOMER3, SCAF11, MYO1F, VLDLR, ASXL1, GRB10, RGS1, SLC35D1, FAM216A, IKZF1, RCOR3, CREBBP, YWHAH, CYP1B1,
METTL18, EXOSC10, CASD1, ZC3H4, RCC1, IRAG2, ORAI3, EMG1, ACTMAP, ALDH5A1, RBM39, PUS1, DKC1, CD58, ENG, DDIT4, HNRNPL, CCNA2, AHNAK, EP300, DOK2, IL1RN, TCERG1, SCAF8, NOP16,
BIN2, LRRC8D, KHNYN, NETO2, GRAMD4, ADM, KAT5, CHTOP, CARD8, TNFRSF1A, CTDSP1, EVI2B, NACC2, TMPO, FRMD4B, VPS37A, RPRD2, PHF2, PON2, RPS10-NUDT3, TRIM13, MEPCE, P2RY2, SPART, IL6R,
ECPAS, CTBP1, TASL, ZNF217, CTPS1, PPIF, LINC00623, KCNN4, HNRNPH3, MDFIC, CD244, FAR2, UBXN8, CAPN15, ATAD2B, ITGAL, SPI1, RGS19, ERF, ZNF587B, ERLIN1, RIN3, IL23A, LANCL2, SNHG3,
SRSF4, SLC2A5, SELPLG, PTPRCAP, E2F8, LYL1, ZBTB1, RNASE2, LOC100506403, SDF4, NUCKS1, NRIP1, TNF, ARID1A, CTCF, KCNA3, TLK1, LMO2, SCMH1, HNRNPU, CARD9, SLC25A13, BATF3, AKAP8, BHLHE40,
ST7-OT3, STK10, OTUD4, CKAP4, PLEKHO1, NCOA6, WDR43, STAG1, ZBTB14, FRY, SRSF6, ZMYND8, SERPINB2, PRMT3, ECHDC2, TASOR, HHEX, SLC11A2, TRIB3, C3AR1, SIRPA, FLI1, WARS2, RAF1, VAV1,
DENND2D, WT1, MID1IP1, BCLAF1, LCP2, NFE2, ADAP1, CSF2RA, RRM2, MCM7, BMI1, TIMCC, NFKBIA, ORM2, NCF4, EXOSC8, ZNF573, ZMYND11, TERT, ARHGAP25, POGK, KBTBD11, GPR183, NBN, IGF2BP3,
ZNF692, IGSF6, PPP4R3A, TTC27, RASSF1, HGF, DCTD, LTB, TRMT2B, ITFG2, LARP1, CACNA2D3, MIR1908, XAF1, NUP62, DEAF1, TNS3, ENOSF1, MBD3, IL1R2, METTL8, SMYD2, ZFP36L2, ACTN1, ADI1,
KBTBD2, GFI1, PSMB10, RREB1, TRGC2, TRIM44, SLA, U2AF2, TNPO2, IL17RA, EXOSC2, SERPINB8, IFRD2, ELF1, AK4, HCK, CD300A, BAZ2B, SNORA73A, BAZ1A, ARHGAP45, TOR1AIP1, PRDM10, DENND4B, SLC22A4,
FGR, NUP210, PCNX1, SNAPC5, FMC1-LUC7L2, HMGXB4, ITPKB, RXRA, RESF1, TRRAP, ENDOG, CCR1, SNUPN, VCAN, YARS2, CYBRD1, IQGAP2, FADS1, GEMIN4, EPB41L3, NMI, CD14, CSK, ST7, GIT2,
MTR, FNDC3B, ANXA8, LRP8, HMGB3, EIF2S2, CYREN, MYB, ACSL5, LUC7L2, CLK4, NAV3, SMARCA4, GBE1, XBP1, ORM1, BCAT1, ATP10A, COQ7, ZCCHC8, MSL1, KDM3B, TRAV20, RPL10, UCK2,
BTG3, TRIP6, FES, ANXA8L1, MKI67, DAZAP2, SUMO3, CXCL8, WIPF1, SETMAR, CEBPE, BCOR, SENP6, POLR3B, CCL3L3, LIG3, WDR74, NUP205, QTGAL, LAT2, PNISR, YJU2, THOC6, SLC7A11, SLC16A7,
SLC43A3, SPOP, TRPM2, MAN2A2, RASGRP2, TMEM185B, GYPC, ADNP, CEBPD, VEGFA, SMAD1, ZMYM6, CUL1, FOSL2, PUM2, MIR3658, FXN, NRP1, MSL2, SLC19A1, EIF5, RUNX1, TMF1, RNF44, NCOA2,
SLC7A1, CCL2, JADE1, ELF4, LILRA2, SLC29A2, DDX17, GINS3, ARMCX5, TRIM14, TGIF1, CXCR4, TRIM8, MYC, GLIPR1, TYMS, CEBPG, ATP8B4, MFNG, SYNE3, MAFG, RBM23, ADORA2B, PHIP, TRIP12,
CLK1, UBE2E3, TMEM35B, STAT6, MBP, TRAF3, PRDM13, HNRNPR, CD69, HAL, SNW1, KMT5B, TBL1XR1, DGLUCY, GATA2, DCPS, ANPEP, CLPX, USP13, RCC1L, FUBP1, PCK2, DNAJB12, NUDT15, KPNB1,
INPP5D, GIMAP6, GSAP, DYRK1A, CLEC5A, CTSG, PLIN2, KAT6B, CCL3, NSMAF, COMMD3-BMI1, TRAF3IP3, PHF21A, SLC35F2, SNX5, CDKN1B, PDCD2, ANP32A-IT1, AMPD3, IRAK3, KCTD12, CTBP2, GNA15, TARP, CFLAR,
MIR664B, FCGR1CP, PEF1, COLGALT2, LIPT1, ST3GAL6, ARHGEF2, GRK2, CLEC7A, SYNCRIP, TXNDC15, NFKB1, HIRIP3, GMEB2, BRD1, BCL3, TRIM27, SLC1A4, LOC101060521

Up in HL60 cells (727):
AACS, AAGAB, AAMDC, AAMP, ABCD3, ABHD2, ACAA1, ACAD8, ACOT9, ACSL3, ACTR10, ACVR2A, ADA, ADARB1, ADD3, ADIPOR1, ADIPOR2, ADRB2, AGFG2, AHR, AK1, AKTIP, ALAD, ALDH6A1, ALDH8A1,
ALOX5, ANAPC2, ANKRD27, ANKRD46, ANO10, AP3M2, APBB2, APLP2, APMAP, AREG, AREL1, ARFIP1, ARG2, ARHGAP29, ARHGEF12, ARHGEF3, ARL2BP, ARL3, ARL4C, ARL6IP1, ARMC1, ARMC9, ASB6, ASF1B, ASMTL,
ASRGL1, ATF6, ATG101, ATG2A, ATG4A, ATP10D, ATP1B1, ATP6V0A1, ATP6V0D1, ATP6V1A, ATP6V1B2, ATP6V1C1, ATP6V1D, ATP6V1H, ATP7A, AVPI1, B3GNT2, BACE1, BBOF1, BBS1, BBS7, BCL6, BICD2, BIK, BLCAP,
BLVRA, BLVRB, BMP6, BPHL, BRD3OS, BRMS1, BSCL2, BSDC1, BTN2A2, CALM1, CALM2, CALM3, CALU, CAMLG, CAMSAP2, CASP9, CAST, CBLB, CBY1, CCDC28A, CCNA1, CCS, CCSER2, CD59, CDC50A,
CDK2, CDK2AP2, CDKN1C, CDKN2D, CDKN3, CDS1, CELSR2, CEP104, CEP131, CEP55, CEP68, CEP70, CEP72, CEP76, CETN2, CGRRF1, CHCHD7, CHKA, CHMP1B, CHMP5, CHP1, CHUK, CKB, CLCN3, CLDND1,
CLEC16A, CLEC4A, CLP1, CLPTM1, COPA, COPS4, CORO1C, CPM, CPNE3, CREB3, CRELD2, CRIPT, CRISPLD2, CRY1, CRYZ, CRYZL1, CSRNP2, CSRP2, CTNNA1, CTNNAL1, CTNNBIP1, CTNS, CTR9, CTSK, CTSL,
CTSV, CXADR, CYB5A, CYB5R1, CYLD, CYP2R1, CYRIA, CYTH1, DAAM1, DAG1, DAPK3, DCPH1, DCTN1, DDAH2, DDX52, DEXI, DFFA, DHDDS, DHRS1, DHX16, DHX29, DHX40, DLEU1, DNAJB1, DNAJB6,
DNAJC16, DNAJC6, DOCK4, DOP1A, DPH3P1, DRC9, DSE, DSP, DUSP5, DYNC2I1, DYNLT1, DYNLT3, DYRK3, DZIP3, ECI2, EDRF1, EFCAB11, EFHC1, EFNA3, EFNA4, EFNB2, EGR1, EHD1, EHD4, ELMO2,
EMC2, EMC3, EML4, ENAH, ENO2, EPAS1, EPHB2, EPS8, ESS2, ETHE1, EVI5, EXPH5, EXT2, EXTL2, F11R, FAM117A, FAM131A, FAM234B, FAM53C, FAM89B, FBXL18, FBXO3, FERRY3, FEZ1, FGF9,
FHL1, FICD, FIG4, FKBP1B, FLNB, FNBP1L, FOS, FUCA1, FZD5, G6PD, GABARAPL2, GARRE1, GAS2L1, GCA, GCAT, GCC1, GCDH, GCH1, GDE1, GDI1, GET1, GFPT1, GGCX, GK, GLRX,
GLS, GLTP, GLYR1, GM2A, GMCL1, GNA11, GNS, GOLGA7, GOLGB1, GPN3, GPR20, GPS2, GPSM2, GRK5, GSDMB, GSTA4, GSTM4, GTF2B, GTF3C1, H1-0, H1-10, H2AC25, H2BC5, HAGH, HBS1L,
HCFC2, HDAC3, HEBP1, HECTD3, HECTD4, HERC1, HERC5, HEXIM1, HEY1, HINFP, HIP1R, HK1, HLTF, HMCES, HNRNPUL2-BSCL2, HOOK2, HOXA1, HPSE, HS2ST1, HSDL2, HSPA1A, HSPA1B, ID2, IDH3A, IER5,
IFI30, IFT20, IFT27, IFT38, IFT52, IFT56, IFT57, IFT88, IK, IL11RA, IL6ST, INA, ING1, INPP5F, INTS5, IQCK, ITGA7, ITIH4, ITSN1, JARID2, JPT1, KANK2, KATNB1, KATNIP, KCNJ2,
KCTD13, KCTD5, KDM4B, KIAA0513, KIDINS220, KIF13B, KIF5C, KIFBP, KLF2, KLF4, KLHL26, LCMT1, LIMA1, LIN37, LMAN2L, LMBR1L, LOC100129518, LOC100507577, LOC100996724, LOC100996761, LOC100996792, LONP2, LPIN1, LRBA, LRRFIP2,
LTA4H, LYSET, LZTFL1, MAGT1, MAK, MAN1A1, MAN1A2, MANF, MAP1LC3B, MAP2K3, MAP2K6, MAP3K14, MAP3K7, MAP3K9, MAPRE2, MARCHF2, MARCHF8, MARCKS, MARCKSL1, MARK4, MAST3, MCOLN1, MCTP1, MED20, MEN1,
MEX3D, MFAP1, MFN1, MIA3, MICAL2, MICB, MICU1, MINPP1, MIPEP, MIR21, MIR3656, MIR612, MIR637, MITF, MKNK1, MLF1, MLF2, MMUT, MNAT1, MNS1, MOSPD1, MOSPD2, MPP1, MPZL1, MREG,
MT1F, MT1G, MT1H, MT1HL1, MT1X, MT2A, MTSS1, MUSTN1, MVP, MYBL1, MYH10, MYO1E, NAA40, NAGK, NAPA, NARF, NCAM1, NCOA3, NDRG3, NDUFA2, NEAT1, NEK1, NEK2, NEU1, NHERF1,
NIT1, NKIRAS2, NME7, NMRK1, NMT2, NOSIP, NPC1, NPC2, NPHP4, NPL, NPRL2, NQO2, NRGN, NTAQ1, NUP133, NUP93, NUP98, NXF1, NXN, OASL, OAZ2, OCEL1, ORC4, ORMDL2, OVGP1,
PALLD, PAQR3, PARG, PASK, PCDH9, PCLO, PCNX2, PCSK7, PCYOX1, PCYOX1L, PDE4DIP, PDE6D, PDP1, PDPK1, PELI1, PEX1, PEX11B, PEX16, PEX3, PFKM, PFN2, PGAP1, PGBD5, PGM3, PHB1,
PHF20L1, PHKG2, PI4K2A, PIGN, PIK3C2A, PIK3R2, PIK3R4, PIM1, PITPNA, PKIG, PLA2G12A, PLA2G15, PLA2G4A, PLEKHM1, PLS1, PMM1, POGLUT2, POLB, POLR2K, POLR2L, POR, POU4F1, PPARD, PPFIBP1, PREPL,
PRKACA, PRKAR2B, PRKCI, PRKD2, PRRG1, PRUNE1, PSENEN, PTGS2, PTPN1, R3HCC1, RAB11FIP1, RAB33B, RAB40B, RABAC1, RABGAP1, RABL2A, RABL2B, RAD17, RAD9A, RANBP10, RANBP6, RAP2A, RASA4, RASA4B, RBBP5,
RCBTB1, RCN2, RECK, RECQL, RETREG1, RETSAT, RFPL3S, RGL1, RIDA, RIMS3, RIOK3, RMC1, RMDN3, RND1, RNF114, RNF141, RNF25, RNGTT, ROGDI, RPAP3, RPS6KA2, RPS6KC1, RRAGA, RRAGC, RRAS,
RTF1, RTN2, RUBCN, RUBCNL, RYBP, SAP130, SAT1, SBF1, SCAPER, SCML1, SCPEP1, SCRN3, SDC4, SDF2, SECISBP2L, SEL1L, SENP2, SENP5, SEPTIN6, SERPINB9, SERPINI1, SESN1, SGK1, SH3BP5, SHQ1,
SLC25A20, SLC25A4, SLC25A44, SLC31A2, SLC33A1, SLC35A2, SLC9A1, SLC9A6, SMIM8, SNAP23, SNAP29, SNAPC1, SNN, SNTB2, SNX1, SOAT1, SOD2, SPAG9, SPATA2, SPATA7, SPG7, SPINK2, SPSB3, SPTAN1, SPTSSA,
SRD5A1, SRGAP2, SRGAP2D, SRP54, SSBP2, ST3GAL5, ST6GALNAC4, STAM, STARD5, STIMATE, STK17A, STK38, STK38L, STRN, STX12, STX2, STX3, STX5, STXBP1, SUN1, SUOX, SUPT4H1, SURF1, SURF2, SWAP70,
SYNGR2, SYNJ1, SYT11, TAF12, TAF6, TBC1D16, TBCCD1, TBPL1, TCEA2, TCFL5, TCTN3, TECPR2, TESK2, TFIP11, THEMIS2, TIGAR, TIPARP, TJP2, TK1, TM2D3, TM7SF2, TMCO6, TMEM120B, TMEM134, TMEM14A,
TMEM184B, TMEM231, TMEM41B, TNFAIP1, TNFAIP6, TNFRSF21, TOB1, TOGARAM1, TOX4, TPBG, TPD52L1, TPMT, TPST1, TPST2, TRAFD1, TRAK2, TRAM2, TRAPPC4, TRIM23, TRIM52, TRIP4, TSEN34, TSPAN13, TSPAN4, TSPYL4,
TSSK2, TST, TTBK2, TTC1, TTI2, TUBB2A, TUFT1, TULP3, TUSC2, TWSG1, UBE2D1, UBE4A, UGCG, UNC13B, UNC45A, USB1, UTP14C, VAMP1, VAMP3, VCL, VMP1, VPS45, VPS8, VRK3, VWA5A,
WDR19, WDR44, WDR47, WDR7, WDR70, WDR91, WIPI1, WWC3, XPC, XPNPEP3, YIPF1, YIPF5, YKT6, ZC2HC1A, ZCCHC24, ZFYVE16, ZKSCAN5, ZMAT3, ZMIZ2, ZMYM1, ZNF277, ZNF324, ZNHIT1, ZNRD2, ZSCAN16,
ZSWIM8, ZWILCH

Down in MCF7 cells (492):
GTF3C2, ZFP64, PYROXD1, USE1, LY6G5C, RCC1L, HOXB7, PDS5B, PLXNB2, ST7, UBTF, GEMIN4, TRIB3, ZBTB7A, PANK4, DGCR8, ST7-OT3, MPPED2, ERI2, DNAJC2, CCDC170, STRN3, ARMCX5, CEBPD, RRS1,
ERBIN, NETO2, CREBBP, OTUD4, PLK1, DDX23, RBM22, BHLHE40, UBL4A, AFG2B, QRICH1, USP24, SNAPC5, MREG, RREB1, RARG, KAT6B, TBL1XR1, AMOTL2, SLC6A14, IFNGR2, PPP1R3D, CDK13, CAP2, CDT1,
SPHK1, AP5S1, MCM9, URGCP, SCAF8, SPIN1, CEBPG, GTPBP8, SNORA70, HIRIP3, TAF4, PHLDA1, TRIP6, TFAP2A, EXOSC4, CYP1B1, BPTF, RPL10, THBS1, BMPR1A, OVCA2, LRRC41, ZBTB38, SRSF6, CPSF7,
TMPO, DKC1, SPIN2B, PAIP1, ZNF692, TENT4A, PAGR1, ARAP2, WDR43, BRINP3, PUF60, HMGXB4, RET, GOSR1, RXRA, SCRN1, ADGRG1, CALHM2, PTPMT1, CDC50B, TOR3A, NOL3, RPRD2, LRFN4, CUX1,
ZNF33B, FAM20B, GSE1, EIF5, TIAL1, SAMD4A, GPR87, ZNF688, CNOT2, ELF1, ADRA2C, CLOCK, SCARNA16, USP22, REV3L, DCTD, CTBP2, GMEB2, GTF2I, ACTMAP, ATF1, MIR1257, ESR1, KPNB1, ELK4,
PATZ1, PHIP, AURKA, SMG5, PPRC1, ZNF142, SNORA56, TDRD3, PRDM10, KBTBD4, DICER1, FOXA1, POLR3B, USP13, CD58, SLC7A11, FXYD3, DDX17, TCERG1, PHF2, NUP210, FAIM, RHOBTB3, DENND2D, PEF1,
AMIGO2, DUSP3, INTS14, DEAF1, MTPAP, PUM2, XPO1, USP21, MOCOS, MIR1306, ZNF672, FOXD1, ENOSF1, KCNJ3, TNS3, CFLAR, PCNT, CDKN1B, FHL2, NCOA6, NSMAF, ESRP2, ECPAS, B3GALNT1, BAZ1A,
JADE2, TBC1D30, TMEM223, TPBG, TMEM35B, COX20, F12, RBPMS, NOP16, TLCD3A, SMG9, CTCF, EXOSC10, TNFRSF1A, PTPN9, ZNF236, TRIB1, MIR664B, BRD9, MTARC1, BATF, PCBP1, ARID1A, TRPS1, TASOR,
GTF2IRD1, CTC-338M12.4, KBTBD2, KANK1, UMPS, ZC3H7A, SLTM, SUV39H1, SLC35D1, SETDB1, FASTKD2, PARP2, MYD88, NR2F2, ARNT2, ZBTB14, LRRC8D, RUFY3, TLK1, STRN4, XBP1, UTP20, VAV3, PPP4R3A, EP300,
PPCDC, GOLPH3, CCNJ, MAN2A2, ATF5, ZBTB1, NFYC, NALF2, MYB, KHNYN, METTL1, GABPB1, MYC, TSKU, DPH1, IRX5, MED13L, LANCL2, USP16, COBLL1, NRP1, TNPO2, LRP8, DKK1, TSEN2,
SINHCAF, MEPCE, QRSL1, ZZZ3, SLC7A1, NACA, PHF11, P2RY2, POLDIP3, IGFBP4, BCLAF1, PEX14, INHBB, LUC7L2, SFMBT1, RBM23, EFNA1, CERS2, GREB1, SLC25A15, KCTD15, YJU2, NACC2, IGF1R, CBFA2T3,
SMAD3, BCAR3, MIR3658, CASD1, BNIP1, NUAK1, MTMR1, HIVEP1, ZMIZ1, SYNCRIP, PPAN, CRTC3, TLK2, ZNF787, RAF1, TACC2, COA7, REV1, SOCS2, YAP1, SENP6, PHLDA3, SON, SREK1, SPIN2A,
BRD1, KMT5B, SPOP, PRCC, FAS, VRK2, MID1IP1, SLC29A2, MTR, TUBGCP3, AKAP10, NMI, RASGRP1, SETD1B, SLC35F2, NRIP1, ZBED1, TMEM11, EGR3, TOE1, PIGB, SMAD1, SMAD7, ZBED5, WARS2,
ACKR3, TMEM222, TMF1, CCND1, RDX, IRS1, TGIF1, QKI, SNHG20, SEMA4C, SARS2, GINS3, ZNF239, BICRAL, VPS54, LMNB1, PRR15L, PNISR, ERVMER34-1, NUP50, P2RX4, SLC38A1, MRPS18B, HNRNPF, KAT5,
DNAJB12, ST6GALNAC2, USP46, NBN, COIL, ZIC1, ZFP36L1, MRPL46, CXCL12, METTL18, ATAD2B, HOXC11, CTDSP1, CHST15, GABPA, E2F3, PRNP, KCNK1, ILF3, TTC27, POLR3E, CYREN, BCL3, ZFX, WDFY3,
STC2, ATP9A, ZC3H4, ZNF24, PDGFA, FJX1, ARFGAP2, EPS8L1, POGK, PNN, TMEM268, ASTE1, TRIM13, FOSL2, NSD2, RIPPLY3, NUP62, STAG2, FOXC1, LPAR2, PRR3, DYRK1A, SMAGP, HNRNPD, CBR3,
AKAP8, BANP, RABEP2, RBM5, NCOA2, BUB3, C2CD5, GPR107, CDK12, SIDT1, TBX2, WDR74, MAP3K4, PCGF2, UCK2, ELF4, CUL5, DUSP4, THEM6, NFIC, GATAD1, LSM12, LTBR, PUS1, FAM30A,
SEPHS1, RCHY1, P2RY6, ZMYND11, TRIM16, SRSF8, SRRM2, ADNP, ELF2, TRAF3IP2, SMARCB1, EXOSC8, TGFBRAP1, UTP25, TSSC4, RHOBTB1, GATA3, ZMYM6, STAG1, HCFC1, LARP1, ANGEL2, UBE2J1, NPY1R, FNBP4,
DIDO1, MEX3C, CUL1, ADGRA3, COQ7, KEAP1, ANAPC13, SAFB, PPP1R8, ZNF32, CTPS1, CDC7, CCNA2, KDM3B, CTBP1, UBXN8, NFIB, NR2F6, NSD1, TRIM8, CHTOP, PLK2, MSL1, SPDEF, LOC101060521,
ZFHX3, ZHX2, ZFP36L2, NFKB1, MSL2, RARA, MLPH, RBM39, SLC19A1, MLST8, TGIF2, FMC1-LUC7L2, SRSF4, INTS6, KIF15, PPAN-P2RY11, INTS3

Up in MCF7 cells (613):
TXNIP, HSPA2, ATF3, NUP62CL, SLC9A6, STAT3, SREBF1, SQLE, ERG28, TUBB2A, HAUS3, ABHD3, STK17B, CGRRF1, ZNF217, MRPS31P5, BEX4, PDE6D, ARG2, OPN3, ZDHHC11B, ZNF211, PMEL, SLC66A2, ARHGEF3,
DOK4, DNAJB1, PEX1, PRPH, TUBA4A, NDRG4, MAP1B, RAD9A, ARHGAP45, SEPTIN10, KIF13B, H4C1, TBXA2R, HECA, NEDD4L, H4C11, DNMT3B, PMP22, SUN1, NES, CFAP69, MKNK1, MMD, SMIM8, NPC2,
ENO2, PPP1R13B, RAB3A, AP5Z1, PKIG, AFF1, TOX4, SAXO6, PHF20, SECISBP2L, ST3GAL5, OASL, STON1, CASP9, RAB11FIP1, AGTPBP1, GFPT2, DNAJC12, PIAS1, NAV2, ZCCHC24, PGPEP1, HSPA1A, CTH, PPARD,
GRB10, LYST, PMAIP1, HSD17B11, DNAAF1, H2AC11, SERTAD2, CLP1, GMCL1, ORC4, TUBB4A, MARCHF2, CSRP2, SAT1, SYBU, ACSL3, LMCD1, RNF41, COTL1, NIT1, LRRC49, CLMN, STX12, H4C5, WASF1,
ACOT7, PLCG2, KIF3A, SLC25A44, CYP4F2, ODC1, SIRT4, TMSB15B, DOP1A, TBC1D3P1-DHX40P1, SPAG9, MNAT1, ASAP3, PELI1, ANKRA2, RND1, H2AC25, FBXL2, MT1P3, TRIM2, CLEC16A, NARF, DPYSL4, NBEA, EFNA3,
ARL4C, GLCE, PCYOX1L, SERPINB5, ALDOC, CALCOCO1, ANG, FSCN1, MLXIP, SLC17A7, SNAP29, NCOA3, H2AC12, F2RL1, ATG2A, NPC1, ACSS3, APAF1, MAP2K3, SHOC2, LOC100996792, WIPI1, GMPR, STK17A, RANBP10,
H2AC17, MIR612, PINK1, EAF2, ADPRM, LSS, CXADR, KLHL24, C1GALT1, RAP2A, RIOK3, BIK, TRAFD1, CALCOCO2, PADI3, CPD, IDI1, TNFAIP8, DYRK3, FA2H, DEGS1, TULP3, NUDT4, ZNF324, H2BC10,
HECTD4, BACE1, PCDH9, LOC100996724, CYLD, TBPL1, ECI2, MOSPD2, LOC100996761, SLBP, BCL6, HEY1, HMGCS1, MAP3K13, IL21R, SH3GL3, THSD1, TIPARP, ETHE1, MLF1, PAIP2B, TPST2, RTN2, AHR, FAM114A1,
FANCE, CREB3L2, ISG15, SNN, EPOR, DNAI7, MGAT2, ARHGEF10, TBC1D8, PCYOX1, PTCH1, MXI1, H4C2, RP2, ZNF10, PGM3, ARID3B, ZNF654, H2AC13, TRIM62, INSIG1, ADARB1, ANKRD46, NOSIP, RGL1,
BMAL1, FN1, ARMCX2, TMEM120B, SWAP70, TSPYL2, ASMTL, PLA2G15, RAB29, PLPP1, RGS2, ALAS1, HBA1, FADS3, HOXA1, FAM117A, FLRT3, AKAP12, PLA2G10, DHRS2, IER5, SGK1, ZBTB48, PDE4A, PTPN1,
CFAP20, BBOF1, CBFA2T2, DZANK1, MSRB1, RPS6KA2, RWDD2A, CSRNP2, H4C6, CYP46A1, ALAD, SENP5, BAIAP3, H2AC16, STXBP1, PADI2, NME5, TOR1AIP2, ERV9-1, RMC1, SH3BGR, H4C13, HSPA1B, RALGPS1, MINPP1,
KIF21B, MAPRE2, EPHB3, SLC30A1, TMSB15A, ATG101, GTF2B, KIAA0513, LZTFL1, H4C4, HDAC3, KIFAP3, MCOLN1, ATP6V1D, GARRE1, ASF1B, BNIP3L, PPP1R2, H2BC8, GLS, SPTAN1, DNAJB4, CDKN1A, RUNDC3B, KANK2,
MLLT11, MAN1C1, KATNB1, GABARAPL3, F11R, MT1HL1, CRY1, MT1X, PLXNA3, TAOK3, PDE4DIP, CBLB, GNS, PIKFYVE, ATF7IP2, HERC1, SMTN, SPTSSA, GPRC5B, DDIT3, SCML1, H1-0, VAMP1, EHD1, H4C3,
ZNF365, OPTN, ANKMY2, SLC31A2, SNAPC1, PBXIP1, ABTB2, FUCA1, TPST1, FGD6, ARFGAP3, H2BC7, TRAK2, H4C16, CRISPLD2, GCHFR, FOS, PKIA, MYBL1, PIK3CD, TIAM1, ATG2B, AVPI1, EXTL2, UBE2L6,
DLX2, SCAPER, GEM, IFT22, H4C14, NFIL3, UNC119, LOC728392, SLC30A3, H4C12, ULBP2, FAM53C, TNFAIP3, SNAI2, RAB40B, CORO1A, GSDMB, CTSV, AAMDC, STX2, BAIAP2, ZNF204P, H4C15, MITF, HBA2,
LIN37, LPIN1, TRAK1, MOSPD1, PI4K2A, MT1G, SFXN3, SLC25A20, NXN, EPPK1, H2BC6, CHST12, CSGALNACT2, WDR19, STARD5, SH2B3, PLLP, RPL3L, PRSS8, NDRG1, RNASE4, WSB1, PDP1, KIDINS220, EVI5,
SYT11, SCPEP1, RNF114, ADM, LMBR1L, ING1, NEAT1, CCDC28A, FYN, NCALD, WDCP, ZCCHC14, TIMP3, KLHL26, DUSP1, CHCHD7, INPP5K, ABHD6, JRKL, MARK4, CEMIP2, VCL, FKBP1B, ETV5, CA5B,
IFT25, KIF5C, RPS6KA5, ZNF277, CTNS, GM2A, GABARAPL1, CLCN3, STX7, MAP3K9, CSTA, EFNB3, AHNAK2, RAI2, ACSF2, CPM, SLC26A2, CXCR4, GLDC, TRAM2, CTSK, INSIG2, DIPK1A, GRAMD1C, RCBTB1,
PPL, SOX9, CRIPT, GLRX, CCNG2, NXF1, TUFT1, FBXL18, OAZ2, LPCAT3, ZBTB43, NEK1, BBS4, EPAS1, RASA4CP, ANXA1, IRF6, NUDT4B, IGFBP3, ID2B, TSPAN5, H2BC4, IFT20, EXT1, GSN,
SERPINB9, NPL, DIXDC1, YPEL5, HSDL2, ID2, WDR47, NME7, RAB8B, SUSD6, CCNE2, USB1, NEDD9, KIF3C, HECTD3, CDH15, MBNL2, SOAT1, CHST7, KCTD5, RIMS3, GCDH, ZKSCAN5, CEP76, DUSP10,
BTG1, SLC17A5, PLEKHB2, SPSB3, BICD2, CHKA, MBOAT2, POR, KCTD13, PARP16, GRK5, BTN2A2, SEL1L, RIPK4, THAP10, HYAL1, CNNM4, SERPINI1, DENND3, CYB5R1, CDKN2D, PMM1, GCA, HSPA13, ELMO2,
CORO2A, BMP7, REEP1, PREPL, SPTLC2, DUSP5, CLGN, NEU1, C14orf132, PEX3, WRAP53, MXRA7, ACSBG1, GNAI2, MAN1A1, PRKAR2B, MKNK2, SELENBP1, SSBP2, ARL4D, VRK3, ARHGEF18, EGR1, PACSIN2, ARHGAP29,
MT1H, CERK, CEP68, CEP104, PRRG1, TRIM52, PDPK1, LGMN, RASA4, LIMA1, MATCAP2, JAKMIP2, H4C9, UBE2H, SLC16A1, MICA, KDM4B, IRF7, RASA4B, ANGPTL4, ZNF45, HIC2, SEC14L1, HPCAL1, SELENOP,
ITPR1, H4C8, ZDHHC11, MICB, STK3, MT2A, CEP70, HMOX1, MAST3, ATP2B4, TACC1, LOC100652777, TMEM45A, SLC9A1, DNAJC6, BMERB1, THEMIS2, MAX, FBXO3, MAP1LC3B, CDKN1C, TBC1D31, MARCHF3, TMEM41B, STX5,
TRIM23, ELOVL4, RNFT2, CAVIN1, MED20, MT1F, PPM1E, RNFT1, AKAP13, H2AC15, TENT5C, ADD3, AGFG2

Down in PC3 cells (355):
ACTMAP, ADNP, ADORA2B, AKAP10, AKAP8, ALG13, ANGEL2, AP5S1, ARHGAP19, ARID1A, ARMCX5, ARMCX6, ARSJ, ASXL1, ATF1, ATF7IP, AURKA, BAG2, BANP, BCAR3, BCL2L1, BCL7A, BHLHE41, BNC2, BPTF,
BRD8, BTN2A1, BUB3, C1orf216, C2CD5, CASD1, CASP6, CBR3, CCDC51, CCDC59, CCNB2, CCNT2, CD58, CDC7, CEBPD, CENPA, CFLAR, CHTOP, CIAPIN1, CLCF1, CLIP1, CLPX, CNOT2, CNOT3, COA7,
COIL, COQ7, CPSF7, CREBBP, CRTC3, CSNK1D, CTCF, CTDSP1, CTPS1, CUL1, CUL5, CYP1B1, CYREN, DCTN4, DDX17, DENND1B, DEPDC1, DHRS3, DHX30, DNAJB12, DNAJC17, DPH1, DUSP3, DUSP4, DYRK1A,
E2F3, E2F8, ECPAS, EXOSC10, FADD, FAIM, FAM193A, FASTKD2, FJX1, FMC1-LUC7L2, FOSL1, FOXA1, FST, GABPA, GABPB1, GATAD1, GBX2, GEMIN4, GIN1, GJB3, GLMN, GOSR1, GTF2I, GTF2IRD1, GTF3C2,
GUCY1A1, HAS2, HCFC1, HEATR3, HIRIP3, HIVEP2, HMGA2, HMGXB4, HOXA10, IFIT2, IL23A, IL7R, INHBB, INTS14, ITPKB, JADE2, KAT5, KAT6B, KAT7, KBTBD2, KBTBD4, KCNN4, KDM3B, KEAP1, KIF14,
KIF15, KIF20A, KLHL27, KMT5B, LANCL2, LARP7, LIF, LIPT1, LMNB1, LOC101060521, LOC441155, LOXL1, LPAR1, LPAR2, LRIF1, LRRC41, LSM14A, LUC7L2, MACROH2A2, MDC1, MED24, MEPCE, METTL4, MIS18A, MLPH,
MMACHC, MROH7, MROH7-TTC4, MRPS18B, MRPS2, MSH3, MSL1, MTIF2, MTMR1, MTMR4, MTPAP, N4BP2L2, NACC2, NBN, NCOA2, NCOA6, NDC80, NDUFA6, NFKB1, NFYC, NHEJ1, NLRX1, NME6, NMI, NMT1,
NNMT, NOL3, NR1H2, NRIP1, NRP1, NUBP1, NUP50, NUP62, OARD1, OVCA2, PAGR1, PAIP1, PALMD, PARP12, PARP2, PARP4, PATZ1, PCNT, PDCL3, PDCL3P4, PDGFA, PEF1, PEX14, PHF11, PHF2,
PIAS3, PKNOX1, PLAU, PLAUR, PLK1, PLPP3, PNISR, POGK, POLR3E, PPAN, PPAN-P2RY11, PPCDC, PPP1R8, PPP4R3A, PPRC1, PRDM10, PRMT2, PSMD7, PTHLH, PTPMT1, PTPN2, PUF60, PUM1, PUM2, QRICH1,
QRSL1, RABEP2, RBM22, RBM23, RBM39, RBM4B, RBM5, RBM7, RCC1L, RCHY1, RGS19, RIN2, RIPPLY3, RNF6, RPRD2, RSAD1, RUFY3, S100PBP, SAFB, SCAF8, SCO2, SEMA4C, SENP6, SEPHS1, SERPINH1,
SETD1B, SETDB1, SETMAR, SIM2, SINHCAF, SLC19A1, SLC23A3, SLC2A10, SLC35F2, SLC35F6, SLF2, SLTM, SMAD1, SMAGP, SMARCB1, SMARCE1, SMG5, SMG9, SNAPC5, SNRNP35, SNUPN, SNW1, SOCS6, SPHK1, SPOP,
SREK1, SRRM2, SRSF4, SRSF6, SRSF8, STAG1, STXBP3, SUV39H1, TACC2, TACO1, TAF5, TARBP2, TCEAL1, TCERG1, TGFB1I1, THUMPD1, TIMCC, TLCD3A, TLK1, TMED1, TMEM168, TMEM39B, TMEM87A, TMF1, TMOD1,
TMPO, TNFRSF12A, TOE1, TRIB3, TRIM13, TRIM8, TRIOBP, TRIP6, TSSC4, TSTD2, TTC4, TUBGCP3, UBTF, UBXN8, UFL1, UMPS, URGCP, USE1, USP21, USP46, VEGFC, VPS72, WARS2, WDR6, WDR74,
WNT5A, WT1, XBP1, YARS2, YJU2, ZBED1, ZBTB1, ZBTB14, ZC3H11A, ZC3H4, ZC3H7A, ZCCHC10, ZCCHC8, ZFP64, ZFX, ZMYM3, ZMYND8, ZNF165, ZNF239, ZNF24, ZNF248, ZNF274, ZNF32, ZNF33B, ZNF532,
ZNF562, ZNF692, ZNF787, ZSCAN31, ZZZ3

Up in PC3 cells (416):
ABAT, ABCG1, ABHD2, ABHD6, ABTB2, ACSL1, ACSL3, ADM, ADRB2, AGTPBP1, AGTR1, AHNAK2, AHR, AKAP13, AKIP1, ALAS1, ALDH6A1, ANGPTL4, ANKRD46, ANOS1, AQP3, AREG, ARG2, ARHGAP26, ARHGEF3,
ARID5B, ARL4A, ARL4C, ARL4D, ASAP3, ASMTL, ATG101, ATG2A, ATP2B4, ATP6V1A, ATP6V1D, ATP7A, ATP7B, ATP8A1, AVPI1, BAIAP2, BAMBI, BCL6, BDNF, BIRC3, BMAL1, BMERB1, BMP4, BTG1, C21orf91,
C2CD2L, C8orf60, CA5B, CADM1, CBLB, CCDC68, CCN1, CCN2, CCNA1, CCND3, CD55, CDC14B, CDC42EP3, CDC6, CDK7, CDKN1A, CDKN2D, CEMIP2, CEP68, CEP76, CFAP69, CHCHD7, CHMP1B, CHN2, CHP1,
CHST2, CHST7, CITED2, CLDN8, CLEC16A, CLIC4, CLTCL1, COBL, CORO1A, CPM, CREB3L2, CRISPLD2, CSGALNACT2, CSRP1, CTH, CTR9, CXADR, CXCR4, CYB5R1, CYLD, DAAM1, DDIT4, DENND3, DHRS2, DIPK1A,
DIS3, DLC1, DLX2, DNAJB1, DNAJC12, DNAJC6, DNMT3B, DOP1A, DOP1B, DPF3, DPYSL4, DUSP1, DUSP10, DUSP14, DUSP5, DUSP6, DYRK3, EFNA3, EFNB2, EGR2, EHD1, EIF4EBP2, EIF5A2, ELF3, ELL2,
ELOVL4, EMP1, ENC1, EPAS1, EPB41L2, EPHA4, EPHB3, EPPK1, EPS8, ETS2, EXT1, EZR, F11R, F3, FABP4, FADS3, FAM117A, FAM131A, FAM13A, FBXO3, FDFT1, FEM1C, FKBP14, FLNC, FLRT3,
FOXO1, FYN, GADD45A, GADD45B, GCDH, GEM, GFPT2, GGA2, GLCE, GLRX, GLS, GMCL1, GNAI1, GOT1, GPRC5A, GPRC5B, GRB10, GRK5, GTF2B, GUCY1B1, H1-0, H1-10, H2AC7, H3C1, H3C10,
H3C11, H3C12, H3C2, H3C3, H3C4, H3C6, H3C7, H3C8, HBEGF, HEBP1, HERC1, HERPUD1, HIP1R, HMGCR, HMGCS1, HOXA1, HS3ST1, HSPA1A, HSPA1B, HSPA2, HSPA5, ID2, ID2B, IDI1, IER5,
IL11, IL1RAP, ING1, INPP5F, INSIG1, IRF6, IRS2, ISL1, ITPR1, JARID2, JUNB, KCNJ2, KCTD5, KDM4B, KIAA0513, KIF5C, KLF4, KLHL24, KLHL26, LAMP3, LGMN, LIFR, LIMA1, LINC00312, LIPG,
LMCD1, LOC100129518, LOC100996792, LOC728392, LPIN1, LRRC1, LUZP1, LYPD3, LYST, MAK, MAOA, MAP1LC3B, MAP2K3, MAP3K9, MAPRE2, MARCHF3, MATCAP2, MCTP1, MEF2C, MEGF9, MERTK, MGAT2, MGAT4A, MICA, MICB,
MIR612, MITF, MKNK2, MLF1, MLLT3, MMP1, MMP16, MOSPD2, MPP1, MRPS31P5, MTAP, MTUS1, MYBL1, NBEA, NCALD, NCOA3, NDRG1, NEAT1, NEDD4L, NEDD9, NEU1, NFIL3, NFKBIE, NHERF1, NMT2,
NPC1, NR3C2, NR4A2, NUAK2, NUDT4, NXF1, NXN, OASL, PALLD, PCDH9, PCYOX1L, PCYT2, PDE4DIP, PDGFRA, PDLIM5, PDPK1, PELI1, PER1, PI4K2A, PIK3CD, PKP2, PLA2G15, PLEKHM1, PLK2, PLPPR4,
PMAIP1, PPAT, PPL, PREPL, PRKAR2B, PRKCA, PRKCD, PTCH1, PTGER2, PTGER4, PTPN1, PTPN13, RAB11FIP1, RAB8B, RAD9A, RAI2, RAPGEF2, RASA4, RASA4B, RBBP6, RECK, RETREG1, RGCC, RGL1, RGS17,
RGS4, RHOB, RIOK3, RMC1, RND3, RNF24, RRAS2, RSRP1, SAT1, SDC4, SECISBP2L, SENP5, SERPINE1, SERPINE2, SERPINI1, SGPP1, SH3GL2, SH3GL3, SHOC2, SHROOM2, SKI, SLC12A2, SLC19A2, SLC23A2, SLC25A44,
SLC30A1, SLC36A1, SLC4A7, SLC9A1, SLC9A6, SMOX, SNAP23, SNAPC1, SNN, SOD2, SORBS1, SPAG9, SPTSSA, SQLE, SREBF1, SSBP2, ST3GAL5, STAT1, STC1, STK17A, STK17B, STK4, STOM, STX7, SYBU,
SYNE3, SYT1, SYTL2, TANC2, TAOK3, TBC1D16, TBPL1, TESK2, TGFBR3, THSD1, TIAM1, TLE1, TMEM260, TMEM47, TNFAIP3, TNFRSF10B, TNIK, TOGARAM1, TPST2, TRAFD1, TRAM2, TRIM9, TSC22D2, TUBB2A, TUBB2B,
TUFT1, TXNIP, UBE2H, UGCG, ULBP2, VAMP1, WDR19, WDR26, WDR47, WFS1, ZCCHC14, ZCCHC24, ZFP36, ZMAT3, ZNF277, ZNF324
